Gene set: ITPR3 knockdown 96h A549
Species: Homo sapiens
Database: Enrichr library L1000 Kinase and GPCR Perturbations
Set type: genes differentially expressed after knockdown, knockout, mutation or overexpression of the named gene
Resource: https://clue.io/

Up-regulated or higher (300):
ABCD2, SCN8A, CSF3, COQ8A, IL16, GOLGA8G, TLN1, TIPARP, TAF1, CADPS, PDE6B, HLA-DMA, ERCC5, NCF2, GIPC1, ALDH6A1, ZNF280D, TRIP11, MRPS18A, HS2ST1, RANBP10, SEC31A, IGF2-AS, ADAMTS6, SEC63,
MINK1, SLAMF1, BAIAP2L2, PKD1P1, TTC38, BMP3, MGAT4B, EFNA2, RUBCN, SNRPD2, NCALD, CAMK1G, PRMT7, TBX2, DEPDC5, TRIM52, CNOT2, TNFRSF9, SUSD4, GRM7, TOX, MTMR10, MAPK8, DUX4L8, CBFA2T2,
ELF4, ALDH1L1, CHST15, TSHB, CST4, MTSS2, GTF2F1, CEP41, RAD51B, ETV2, SLC38A7, ABCG1, PDE7B, MAPK4, MAPKAPK5-AS1, GABARAPL2, HBEGF, ARHGEF15, SLC35E1, CHMP1B, GPRC5B, IPO8, CEP83, NCF4, SERPINA3,
SIGLEC5, CDON, LINC00474, DLG4, ATN1, ITPKA, TSNAXIP1, PDE4B, SLC1A4, EIF4G1, IFIH1, AKAP17A, CEP57, ATXN8OS, PLEKHA6, PRAME, SMAD5-AS1, MTM1, CEP164, TNPO3, NRIP2, CACNA1C, ANKS1A, CD22, SYT12,
NCR1, BTN2A1, SMIM2, SHC1, COL5A3, B3GALT5, LOC157562, FBXO21, SHH, GCKR, ANKRD49, SLC12A6, MRPL35, IL18BP, MED25, HCG9, TBC1D30, ANKRD2, PWP2, KRT8, PAMR1, RBM39, NDST1, NDUFAF4, ZNF205-AS1,
ALDOC, GDF11, TP63, RAP1GAP, MED12, LOC100131532, PCDHA10, HMGCR, KCNA10, KDM4A, TNFSF11, NAIP, TPT1P8, RGS6, USP27X, EIF3J, E2F2, INVS, NDOR1, VANGL1, RTF1, MPPED2, RNF40, CACNA1E, OASL,
EGFR, CXCR1, HSP90AB1, ERN1, DNASE1, GFOD2, ATP5PB, TREM1, GDF15, LAIR2, PSME3IP1, NUP50, MLANA, CDA, HPS6, PRDM10, USP2, ZNF236, NEK11, ZFR, IST1, PKIG, SLC4A5, EEA1, SOCS1,
ZNF654, API5, PPIL6, LOC100093698, PPP1R10, MLXIPL, CHORDC1, TSPAN1, SGCD, NUPR1, TEX15, CDC42BPB, HRH3, ZNF81, PAIP1, POLR3E, HTR2C, ASIC2, KCNA6, CST2, CBARP, DCAF1, MEG3, EMX1, WNT6,
ZFHX2, OR3A3, FASN, FBXW10B, SNTG2, TMEM8B, KIAA1614, PSG9, RASAL2, DUSP14, NAPG, LGALS13, IL9, EXOC6B, OXT, PTPRD, FPGT, EIF3A, FYCO1, RAB11B, TAAR2, ELOC, HS6ST1, RCVRN, RBM8A,
MYO9B, FEM1B, CHRNE, ZNF862, LOXL3, CFDP1, MIP, H2AC15, PLEKHG3, UNC5C, TAS2R7, FAM234B, TARS2, CD40LG, KIN, SH3GLB1, NFE2L2, RBFOX2, HPGDS, PHF3, ANGEL2, OFD1, ADRA2B, DKC1, MECP2,
CYP7A1, PHLPP2, ZNF415, BMX, CNNM2, EXOC2, URB1, PLAC4, ZNF432, DAGLA, TEX41, GPR75, CCT2, PTPRR, TEX13A, CEBPE, NR2F6, GABRA4, KCNC1, DHRS11, GAB2, GALE, THRA, ZNF177, ATOSB,
GUCY1A2, CTPS2, PLXNB2, TMEM70, KLHL29, KIF26B, GLCE, NUCLEOLIN, KMT2D, ZNF335, GPR162, DRICH1, ITGAM, NR5A1, SLC22A4, CRYZL1, SIGLEC8, SNRNP70, DYRK1A, FER, AICDA, MGAT4C, OR2S2, PLAAT2, HOXA3

Down-regulated or lower (300):
ABCA7, ABCB9, ABCG4, ACP5, ACRV1, ACTR5, ADAM20, ADAMTS7, ADRB2, AMBRA1, ANAPC15, ANKRD7, ANKS1B, AOC2, AP5S1, APH1B, ARAF, ARHGAP24, ARHGAP33, ARMC7, ARMCX3, ATP5F1A, ATP6V0A2, BBS7, BHLHE40,
BMP6, BORCS8, BRCA2, BTN1A1, BUB1, BUD31, C11ORF48, C1orf174, C2CD2L, CAPN10, CASKIN2, CASZ1, CBX5, CCDC28B, CCDC86, CCL21, CD2BP2, CDC23, CDC25A, CDC6, CDH6, CENPI, CENPS, CEP76, CGREF1,
CHAF1A, CHAF1B, CLEC3B, CLN5, CLTA, CLUL1, COPS7B, CRYBB2P1, CT62, CTF1, CTRC, CTSD, CYLC1, CYP2F1, DCHS2, DDB2, DEXI, DHFR, DIO2, DIS3, DKFZP434A062, DNAJC11, DUOX1, E2F1, ECEL1,
EDA2R, EDF1, EIF1, EIF4EBP2, ELF2, EMC3, EMSY, ENDOU, ERCC6L, ETS2, EVPL, EXOSC2, F12, FAHD2A, FAM182A, FANCC, FANCG, FHL3, FLCN, FLJ11710, FZD8, FZR1, GABPA, GALK2, GAPDH,
GAPVD1, GCGR, GLI1, GNAS, GNG3, GPR135, GPS1, GRM2, GTF2A2, GZMM, HAAO, HAND2, HAUS5, HEATR3, HGC6.3, HLA-DRB4, HMGN1, HMGXB3, HNRNPUL2, HTR6, IARS2, IFNA7, IGHG1, IMP3, JADE2,
KCNA2, KCNA3, KCND1, KDM3B, KHK, KIF18B, KIR2DS5, KLC2, KLF11, KLK13, KLRD1, KRT24, KRT83, KRT85, KSR1, LARP4, LCT, LDHAL6B, LFNG, LILRA4, LMAN2, LOC100129648, LOC157627, LPCAT3, LRCH4,
LRRC37BP1, LRRC47, LRRC75B, MADCAM1, MAP3K7, MAP6D1, MCM2, MCPH1, METTL22, MLEC, MMP17, MOS, MRPL20, MRPS34, MSRB1, MTHFR, MTO1, NACA4P, NADK, NCLN, NDUFA3, NEK2, NGLY1, NIPSNAP1, NKX2-8,
NLE1, NSD2, NSMCE4A, NT5C, NUP188, NUP205, OSBPL7, OSGEPL1, OXA1L, PAAF1, PARPBP, PBLD, PEBP1, PGM1, PGRMC1, PIDD1, PIWIL1, PIWIL2, PKMYT1, PLEKHA4, PLK4, PMS2P3, POLR2D, POLR3K, POTEKP,
POU6F1, PRKACG, PRM2, PRSS1, PRSS2, PTGDR, PTPN1, PUF60, PYCR3, RACK1, RASSF4, RBBP9, RBM5, RBMXL2, RCN2, RECQL5, RER1, RLF, RPL15, RPL19, RPL24, RPL27, RPL30, RPL9, RPLP0,
RPLP1, RPN1, RPS13, RPS14, RPS15, RPS15A, RPS19, RPS2, RPS20, RPS24, RPS27, RPS29, RRAGA, SAC3D1, SAP130, SAP30L, SCAMP2, SH3TC2, SHISAL1, SIM1, SIRPB1, SLC12A5, SLC16A8, SLC35A5, SLC35B1,
SLC9A3, SMAGP, SMC4, SMIM14, SNAP25, SNX11, SNX29, SPAG9, SPG21, SPRR2C, SPTBN2, STK11, SUZ12, SYT1, SYT2, TACC1, TAS2R14, TBXT, TCP10L3, TEP1, TGFBR2, TMEM248, TMEM80, TNP1, TOP3A,
TP53TG5, TPSD1, TRAIP, TRIM24, TRIP12, TSPAN14, TSPO2, TTC28, TUBA4A, TYMS, UCHL5, ULBP2, UMOD, USP49, VEGFB, VGLL4, VWA7, WDR18, ZBTB7A, ZCCHC24, ZNF484, ZNF688, ZNF783, ZWINT, ZZEF1
